Gene set: Asciminib_A-172
Species: Homo sapiens
Database: Harmonizome dataset Tahoe Therapeutics Tahoe 100M Perturbation Atlas
Description: Asciminib perturbation in A-172 cell line (Tahoe Therapeutics)
Set type: drug perturbation
Association: gene-drug perturbation associations by differential expression of gene following drug perturbation
Measurement: gene expression by RNA-seq

Increased expression (100):
- ABCA1 (ATP binding cassette subfamily A member 1)
- TRIO (trio Rho guanine nucleotide exchange factor)
- CDH13 (cadherin 13)
- FN1 (fibronectin 1)
- COL5A1 (collagen type V alpha 1 chain)
- ABI3BP (ABI family member 3 binding protein)
- AKT3 (AKT serine/threonine kinase 3)
- FBN1 (fibrillin 1)
- ADAMTS6 (ADAM metallopeptidase with thrombospondin type 1 motif 6)
- MYOF (myoferlin)
- THBS2 (thrombospondin 2)
- KDM3A (lysine demethylase 3A)
- OGA (O-GlcNAcase)
- KCNQ5 (potassium voltage-gated channel subfamily Q member 5)
- ZEB1 (zinc finger E-box binding homeobox 1)
- HSPA5 (heat shock protein family A (Hsp70) member 5)
- TMSB4X (thymosin beta 4 X-linked)
- FSTL1 (follistatin like 1)
- LAMC1 (laminin subunit gamma 1)
- MACF1 (microtubule actin crosslinking factor 1)
- DST (dystonin)
- YWHAZ (tyrosine 3-monooxygenase/tryptophan 5-monooxygenase activation protein zeta)
- COL3A1 (collagen type III alpha 1 chain)
- YWHAQ (tyrosine 3-monooxygenase/tryptophan 5-monooxygenase activation protein theta)
- PGK1 (phosphoglycerate kinase 1)
- APP (amyloid beta precursor protein)
- TPM4 (tropomyosin 4)
- ATP13A3 (ATPase 13A3)
- ADAM9 (ADAM metallopeptidase domain 9)
- SSBP2 (single stranded DNA binding protein 2)
- RTN4 (reticulon 4)
- ETS1 (ETS proto-oncogene 1, transcription factor)
- GLS2 (glutaminase 2)
- FXR1 (FMR1 autosomal homolog 1)
- DIP2C (DIP2 acetate--CoA ligase C (putative))
- CRIM1 (cysteine rich transmembrane BMP regulator 1)
- CAVIN1 (caveolae associated protein 1)
- XPO1 (exportin 1)
- LOXL2 (lysyl oxidase like 2)
- CCNY (cyclin Y)
- KMT2E (lysine methyltransferase 2E (inactive))
- SEMA5A (semaphorin 5A)
- SERPINE2 (serpin family E member 2)
- LCOR (ligand dependent nuclear receptor corepressor)
- GBE1 (1,4-alpha-glucan branching enzyme 1)
- MAP3K2 (mitogen-activated protein kinase kinase kinase 2)
- EIF4A2 (eukaryotic translation initiation factor 4A2)
- FMNL2 (formin like 2)
- NEK7 (NIMA related kinase 7)
- KLF7 (KLF transcription factor 7)
- TAOK1 (TAO kinase 1)
- P4HA1 (prolyl 4-hydroxylase subunit alpha 1)
- GARS1 (glycyl-tRNA synthetase 1)
- HELZ (helicase with zinc finger)
- PALM2AKAP2 (PALM2 and AKAP2 fusion)
- NCKAP1 (NCK associated protein 1)
- CDC42EP3 (CDC42 effector protein 3)
- PPP2R2A (protein phosphatase 2 regulatory subunit Balpha)
- SLC39A11 (solute carrier family 39 member 11)
- DYRK1A (dual specificity tyrosine phosphorylation regulated kinase 1A)
- LRRFIP1 (LRR binding FLII interacting protein 1)
- PICALM (phosphatidylinositol binding clathrin assembly protein)
- ERO1A (endoplasmic reticulum oxidoreductase 1 alpha)
- HNRNPU (heterogeneous nuclear ribonucleoprotein U)
- TNFRSF10B (TNF receptor superfamily member 10b)
- FAM107B (family with sequence similarity 107 member B)
- DENND1A (DENN domain containing 1A)
- MAP1B (microtubule associated protein 1B)
- ATP2C1 (ATPase secretory pathway Ca2+ transporting 1)
- XPO6 (exportin 6)
- ALCAM (activated leukocyte cell adhesion molecule)
- AHNAK (AHNAK nucleoprotein)
- G3BP1 (G3BP stress granule assembly factor 1)
- MARCHF6 (membrane associated ring-CH-type finger 6)
- EIF4H (eukaryotic translation initiation factor 4H)
- DYNC1H1 (dynein cytoplasmic 1 heavy chain 1)
- HIVEP2 (HIVEP zinc finger 2)
- HNRNPA2B1 (heterogeneous nuclear ribonucleoprotein A2/B1)
- WAC (WW domain containing adaptor with coiled-coil)
- MBOAT2 (membrane bound glycerophospholipid O-acyltransferase 2)
- CLTC (clathrin heavy chain)
- CYTH3 (cytohesin 3)
- YWHAG (tyrosine 3-monooxygenase/tryptophan 5-monooxygenase activation protein gamma)
- AFF4 (ALF transcription elongation factor 4)
- QKI (QKI, KH domain containing RNA binding)
- MYH9 (myosin heavy chain 9)
- DKK3 (dickkopf Wnt signaling pathway inhibitor 3)
- CDK6 (cyclin dependent kinase 6)
- MSN (moesin)
- GSK3B (glycogen synthase kinase 3 beta)
- LRRFIP2 (LRR binding FLII interacting protein 2)
- ANKRD11 (ankyrin repeat domain 11)
- COPA (coat protein complex I subunit alpha)
- MSI2 (musashi RNA binding protein 2)
- CACNA2D3 (calcium voltage-gated channel auxiliary subunit alpha2delta 3)
- TPM1 (tropomyosin 1)
- AUTS2 (activator of transcription and developmental regulator AUTS2)
- MBNL1 (muscleblind like splicing regulator 1)
- SLC8A1 (solute carrier family 8 member A1)
- NFE2L1 (NFE2 like bZIP transcription factor 1)

Decreased expression (100):
GAPDH, TMSB10, SPARC, AKAP12, IGFBP3, MT2A, UBC, NDRG1, FTH1, CD44, MYADM, HSP90B1, MARCKS, ZBTB20, PHLDA1, IFITM1, S100A6, LOX, POLR2A, VIM, P4HB, RPS6, LOC112694756, STC1, RPL23,
SERPINE1, IFITM3, RPL28, S100A10, FTL, TIMP2, SLC38A2, MX2, DHRSX, C1D, OPTN, RPS27A, TPT1, LGALS1, DDX60L, PKM, EHBP1, BSG, RBMS3, TAPBP, DCBLD2, SP100, PARP14, PRELID2, ZNFX1,
RPLP1, FBXL7, IFIH1, UBXN4, STAT1, TGFB1, ZMYND8, AKAP9, RPL34, HILPDA, SON, EGR1, LAMA5, EIF2AK2, RACK1, SLC6A6, MDM2, RPS15, GLIS3, RPL31, RBCK1, DPYSL2, MNT, TBCA, TRIM56,
RPLP2, NRP1, RPS27, PLAT, RPS8, RPS19, JMJD1C, BNIP3L, OSBPL8, SAMHD1, ANKHD1, MON2, EIF1, MT1X, HERC5, ID1, SLC7A5, BCAR1, RPL12, RPS5, EPAS1, MRC2, EPSTI1, ITFG1, RPL36
